CPC006 HEPG2 6H-hdac6 inhibitor isox-10.0
Homo sapiens, Enrichr library LINCS L1000 Chem Pert

Set type: genes differentially expressed after treatment with a drug or compound
Resource: https://clue.io/

Up-regulated or higher (134):
IGHM DLEC1 RADX DNASE1L3 PYY ZDHHC11 DAG1 CAPN9 PIK3R3 AOX1 GHR CLEC16A CCDC144A CLEC4A RIPOR1 HNF4A CLEC1B APBA1 CD3E GNAI3 GTF2H3 COL6A3 ABR BCL6 EGFR
CREG1 EDA VWA7 DKC1 CEP104 ALDOA BAX DLGAP1 GRN ZNF451 GNAI2 C1QA DR1 C5 NAXD ATP1B1 APOE CYP51A1 CCKBR MARS1 ALAS1 NR0B1 DHRS12 REEP4 FBXL6
DGCR8 IDS BNIP3 SDHAF3 CLASP2 HMGXB4 CLDN15 C2orf68 DPT TEDC2 COL18A1 CACNA1D ZSCAN12 PNLIPRP2 FUT1 CS MAP3K4 EFR3B PLS1 C1orf35 P2RY2 CLCN4 CMPK1 DAPK1 CALD1
FAM182B ATN1 BAP1 BIRC2 LSM14A CREBL2 HTR5A PIP4K2B ALDH9A1 C6orf120 PRCP NR2F6 CD4 DNAH3 C11orf71 MELK ADSL LAMA3 CA12 BMP10 CCNA2 MPIG6B ARHGAP28 FOXC2 EPOR
ALG8 NR0B2 ANKRA2 CTBP1 PAGR1 FGF8 ZNF91 TBXA2R CHRDL1 GRB7 ITSN1 MTCL1 PTMA ARPP19 AFF1 RAB3GAP2 DMWD CHMP6 CLEC2B CCNA1 FRS2 C2CD2L GSTK1 C2orf72 DSG2
RARB ELP4 BTBD7 HSPH1 MKNK1 TAF7L CCDC15 FBXO24 ARIH1

Down-regulated or lower (98):
AASDHPPT, ABCA5, ABCA6, ABHD2, ACTR2, ACTR5, ADAMTS8, AGER, AHSP, AP1M2, AP2S1, APEH, APOBEC1, ARHGAP25, ARHGEF7, ARID5B, ASGR1, ATOSB, AURKA, B3GALT1, BAHCC1, BBS7, BCAT2, BMP4, BOP1,
BRAP, CACNA1I, CACNB1, CADM4, CASP3, CBS, CCL22, CCNH, CD244, CDK5RAP3, CGGBP1, CISD1, CRB1, CYP2A7P1, DEGS1, DMAC2L, DMP1, DNAJC4, DPF2, DPY19L2P2, DPYSL4, EIF4A1, ERAP1, EVI2B, EXOSC2,
EXOSC4, FAM149B1, FGA, FHL1, FHL2, FOXG1, FPGT, GFAP, GPR137, IKBKE, JMJD6, KLF3-AS1, KNOP1, KPNA6, LHCGR, LINC01565, LPGAT1, METRN, MNAT1, MST1R, MYO1F, NFX1, OGT, OR2W1, OR7C1,
OSBPL1A, P3H2, PRB1, PUM2, RAB3GAP1, RFX5, SATB1, SGF29, SH3BP5, SHTN1, SMNDC1, STAT5B, TMCO1, TMEM258, TMEM63A, TNPO2, TOP2A, TRAM2, TUBB6, UBE2L6, URI1, USP14, ZMYM2
